Organism: Homo sapiens
Source: Enrichr library LINCS L1000 Chem Pert
Set type: genes differentially expressed after treatment with a drug or compound
Resource: https://clue.io/

Up-regulated or higher (44):
MXRA7, SAT1, HSPA2, TNFRSF21, MBP, B4GALT1, GPX4, BEX3, TRAPPC6A, SMAD3, NAV2, EIF5A, CXCR4, PLS3, ZFP36L1, MARCKS, TCEA2, COL4A2, UGDH, CXCL9, APOD, IRS2, SPARC, KDELR3, CAV1,
TIAM1, SHTN1, MTUS1, FBN1, SFRP1, BTG1, TFF1, F2RL1, BSG, GPRC5B, SGK1, ISG15, IFI6, HSD17B11, KAT6B, CCL5, GABARAPL1, HLA-E, TSPAN4

Down-regulated or lower (31):
PCK2, RAC2, SLC3A1, PHGDH, IL13RA2, ASNS, CTSZ, GARS1, XPOT, FKBP14, MAPK13, S100A8, ADRB2, SCRG1, GREM1, RUBCNL, CHAC1, IGFBP5, WARS1, GRWD1, GNA15, GFOD1, DENND1B, SHMT2, SLC1A4,
BCAT1, GPER1, CEACAM6, SATB1, SPRR3, TFRC

Set: LJP005 A549 24H-GSK-1059615-1.11
